# CPC006 HCC515 24H-parbendazole-0.31

Organism: Homo sapiens
Source: Enrichr library LINCS L1000 Chem Pert
Set type: genes differentially expressed after treatment with a drug or compound
Resource: https://clue.io/

Up-regulated or higher (12):
ITGB3, PTPN21, CCND2, TOMM34, PRUNE1, ANKRD27, CEP104, KRT31, PPP1R14B, ITGB5, RPN1, RPL18

Down-regulated or lower (16):
ABCA1, ADAMTS7, ARHGAP33, ARID5B, ATF4, BCL10, CALU, CLOCK, EHD1, FLJ42627, GH1, GPATCH8, HBB, NOLC1, SMNDC1, SPAG7
